Clonidine (hydrochloride)_NCI-H661
Homo sapiens, Harmonizome dataset Tahoe Therapeutics Tahoe 100M Perturbation Atlas

Clonidine (hydrochloride) perturbation in NCI-H661 cell line (Tahoe Therapeutics)

Set type: drug perturbation
Association: gene-drug perturbation associations by differential expression of gene following drug perturbation
Measurement: gene expression by RNA-seq

Increased expression (100):
- COL3A1 (collagen type III alpha 1 chain)
- HSP90B1 (heat shock protein 90 beta family member 1)
- KDM3A (lysine demethylase 3A)
- TENM3 (teneurin transmembrane protein 3)
- EXT1 (exostosin glycosyltransferase 1)
- ANKRD12 (ankyrin repeat domain 12)
- MED13L (mediator complex subunit 13L)
- MYH9 (myosin heavy chain 9)
- MED12L (mediator complex subunit 12L)
- SQSTM1 (sequestosome 1)
- PTMA (prothymosin alpha)
- USP53 (ubiquitin specific peptidase 53)
- CALM2 (calmodulin 2)
- PCLO (piccolo presynaptic cytomatrix protein)
- H1-0 (H1.0 linker histone)
- PRKDC (protein kinase, DNA-activated, catalytic subunit)
- MBD5 (methyl-CpG binding domain protein 5)
- LYST (lysosomal trafficking regulator)
- SEPTIN7 (septin 7)
- EPHA5 (EPH receptor A5)
- DIDO1 (death inducer-obliterator 1)
- SPTBN1 (spectrin beta, non-erythrocytic 1)
- SSBP3 (single stranded DNA binding protein 3)
- NR2F1 (nuclear receptor subfamily 2 group F member 1)
- CDC42BPA (CDC42 binding protein kinase alpha)
- ZNF385D (zinc finger protein 385D)
- ILF3 (interleukin enhancer binding factor 3)
- PEG10 (paternally expressed 10)
- ADGRB3 (adhesion G protein-coupled receptor B3)
- HNRNPA2B1 (heterogeneous nuclear ribonucleoprotein A2/B1)
- HMCN1 (hemicentin 1)
- UTRN (utrophin)
- SPTAN1 (spectrin alpha, non-erythrocytic 1)
- PITPNC1 (phosphatidylinositol transfer protein cytoplasmic 1)
- ALDH1A1 (aldehyde dehydrogenase 1 family member A1)
- ARL6IP1 (ARL6 interacting reticulophagy regulator 1)
- ASPH (aspartate beta-hydroxylase)
- PCBP3 (poly(rC) binding protein 3)
- SAMD11 (sterile alpha motif domain containing 11)
- FMNL2 (formin like 2)
- PHF3 (PHD finger protein 3)
- VCL (vinculin)
- RPL37A (ribosomal protein L37a)
- FIP1L1 (factor interacting with PAPOLA and CPSF1)
- CCDC91 (coiled-coil domain containing 91)
- FBXL17 (F-box and leucine rich repeat protein 17)
- H1-4 (H1.4 linker histone, cluster member)
- RALA (RAS like proto-oncogene A)
- TMSB4X (thymosin beta 4 X-linked)
- RNF216 (ring finger protein 216)
- PGPEP1L (pyroglutamyl-peptidase I like)
- TPT1 (tumor protein, translationally-controlled 1)
- ABL1 (ABL proto-oncogene 1, non-receptor tyrosine kinase)
- AKAP12 (A-kinase anchoring protein 12)
- RICTOR (RPTOR independent companion of MTOR complex 2)
- DNAH14 (dynein axonemal heavy chain 14)
- STAT1 (signal transducer and activator of transcription 1)
- CAVIN1 (caveolae associated protein 1)
- SMURF1 (SMAD specific E3 ubiquitin protein ligase 1)
- UBR4 (ubiquitin protein ligase E3 component n-recognin 4)
- TLK1 (tousled like kinase 1)
- CCDC138 (coiled-coil domain containing 138)
- NBEA (neurobeachin)
- PHF14 (PHD finger protein 14)
- SRP54 (signal recognition particle 54)
- KIF1B (kinesin family member 1B)
- RRBP1 (ribosome binding protein 1)
- LRRFIP1 (LRR binding FLII interacting protein 1)
- DCBLD2 (discoidin, CUB and LCCL domain containing 2)
- AGO3 (argonaute RISC catalytic component 3)
- PSD3 (pleckstrin and Sec7 domain containing 3)
- PRR16 (proline rich 16)
- LPGAT1 (lysophosphatidylglycerol acyltransferase 1)
- RAD21 (RAD21 cohesin complex component)
- ATP6V1C1 (ATPase H+ transporting V1 subunit C1)
- NIPBL (NIPBL cohesin loading factor)
- TCOF1 (treacle ribosome biogenesis factor 1)
- AFF1 (ALF transcription elongation factor 1)
- OTOGL (otogelin like)
- CTNND1 (catenin delta 1)
- IGFBP3 (insulin like growth factor binding protein 3)
- PTPRF (protein tyrosine phosphatase receptor type F)
- PPP6R3 (protein phosphatase 6 regulatory subunit 3)
- DYNC1H1 (dynein cytoplasmic 1 heavy chain 1)
- KTN1 (kinectin 1)
- ZNF638 (zinc finger protein 638)
- EIF4G3 (eukaryotic translation initiation factor 4 gamma 3)
- TPTE (transmembrane phosphatase with tensin homology)
- GPC6 (glypican 6)
- IVNS1ABP (influenza virus NS1A binding protein)
- TOP1 (DNA topoisomerase I)
- DSCAM (DS cell adhesion molecule)
- ARPC2 (actin related protein 2/3 complex subunit 2)
- FOXN3 (forkhead box N3)
- DCAF6 (DDB1 and CUL4 associated factor 6)
- ERC1 (ELKS/RAB6-interacting/CAST family member 1)
- UVRAG (UV radiation resistance associated)
- ERC2 (ELKS/RAB6-interacting/CAST family member 2)
- POLR2B (RNA polymerase II subunit B)
- GLS2 (glutaminase 2)

Decreased expression (100):
IMMP2L, CTNNA3, GAPDH, TMSB10, ADGRL2, NRG1, RBMS3, ERBB4, ITGAV, PGAP1, CTNNA2, PABPC1, PLPP1, CDH6, ADGRV1, HSP90AA1, BACH2, RPS6, PCDH9, PHIP, TSC22D2, PRTG, CHD1, RALGAPA1, POTEF,
BMPR2, ACTG1, UACA, PPDPF, RPS16, ZFPM2, RPL11, RAPGEF2, PARD3B, SMG1, EEF2, P4HB, FIGN, ARID2, CCN2, NTM, CENPE, UBR5, HS3ST5, TUBA1B, PDIA3, RBM20, TNRC6B, ANK2, PBX3,
MDK, DACH1, HSPA5, CITED2, FOXP2, ZC3HAV1, MKI67, RAB7A, BAZ2A, NFKBIA, ROCK1, KCTD16, P4HA1, HSPB1, KPNB1, CBX3, VIM, RTN4, SETD5, ATP5F1B, PFN1, IGF2BP2, DMD, AKAP13, HS6ST2,
ISG15, TUT4, NUP153, LRRC4C, SIPA1L3, SIK2, SREBF2, CDH4, ROBO1, WASF2, CKAP2, ZFAND3, ARHGAP15, RPL30, NACA, EMP1, ARL6IP5, THBS1, SRPK2, NR6A1, TOP2A, BAZ1B, KDM6B, TCF12, CSRNP3
